Gene set: NVP-BHG712_SNU-1
Species: Homo sapiens
Database: Harmonizome dataset Tahoe Therapeutics Tahoe 100M Perturbation Atlas
Description: NVP-BHG712 perturbation in SNU-1 cell line (Tahoe Therapeutics)
Set type: drug perturbation
Association: gene-drug perturbation associations by differential expression of gene following drug perturbation
Measurement: gene expression by RNA-seq

Increased expression (100):
PDE4D LOC112694756 HSPA8 EGFR MYO5C ZEB1 ZNF608 PPP1R15A AHNAK EIF4H DYRK1A KMT2E NCEH1 CRIM1 EEF2 RPL3 SPTAN1 PRRC2A NUFIP2 HELZ ANXA1 QKI PPP2R2A SPAG9 NCOR1
RLF HUWE1 KMT2C WNK1 SPATS2L ECT2 GLI2 LMCD1 SGMS2 GATA6 NCOA3 CTBP2 SLMAP KDM4C DSCAM SPPL3 HLA-C CORO1C HIVEP2 CNOT1 ARID1B EZR KDM3A HDLBP CAMSAP2
HSPA5 PDGFC DYNC1H1 ASCC3 SERGEF ZFAND3 RAPGEF6 DENND5A YTHDC1 ZNF800 PLPP3 ITGB1 NAMPT INTS6 SMAP1 CABIN1 TOP2B SF3B1 PLXNA1 PPP2CB BTAF1 DCAF6 CDC73 TEAD1 ZNF217
PRP4K NBAS RFX3 RPS18 MACF1 SKIC3 CASC3 ATP11A RALGAPA2 KDM4B TRA2A HERPUD1 AFF4 ARRDC3 WDFY3 PRPF39 FIP1L1 EIF3H EHBP1L1 RALGAPB RPL29 CDK5RAP2 NIPBL ELP2 ARID1A

Decreased expression (100):
GAPDH, PTMA, RPS6, TPT1, RBMS3, RPS8, PABPC1, RPL35A, B3GALT1, PKM, NUCKS1, HSPB1, ARL4C, RPS23, RPLP2, S100A4, POTEF, BMP10, IMMP2L, S100A6, ACTG1, CCND1, CALM2, RPL19, DLG1,
RPLP0, RPL7A, RPS13, RPL9, RPL37A, PFN1, RPS25, TOP2A, TPM4, PDE4B, RPLP1, TXNRD1, MYL12B, RPL34, IGF2, RPS24, S100A10, RPL11, RPL8, RPL36A, FOXP1, SMC3, KPNB1, S100A9, RPL28,
RPL26, GNAS, RPS14, CITED2, RPL32, RPL27A, RPL23, RPS11, RPL31, MT2A, VCL, SERPINB1, RPS21, DIAPH3, SMC4, GCLM, HSPD1, INPP4B, HSP90B1, RPS19, ENO1, MTHFD1L, GOLGA4, EBNA1BP2, RPL12,
PTMS, CPED1, MKI67, CENPF, CCNI, HEG1, TMSB10, ENO2, TUBA1B, RPS16, NBEA, KHDRBS1, ALDH3A2, HSP90AB1, EIF4A1, WSB1, UQCRB, TAS2R14, RPS15, HMGA1, HMGB1, RPS29, SBF2, RPS27, PRDX2
